Organism: Homo sapiens
Source: Harmonizome dataset Carcinogenome Chemical Perturbation Carcinogenicity Signatures
Set type: small molecule perturbation
Association: gene-small molecule perturbation associations by differential expression of gene following small molecule perturbation
Measurement: gene expression by L1000 assay

Increased expression (24):
CARMIL1 AGL MNAT1 TSEN2 DYRK3 KIF5C BDH1 SRC CASP7 CCNF NDUFS4 PDLIM1 COPS7A DHDDS ZMIZ1 TLCD3A CRLF3 GET1 HACD3 TEX30 SLC35A1 NOP2 RNPS1 EVL

Decreased expression (25):
TNIP1, CHMP4B, SGK1, HMG20B, UBE3C, STXBP2, RALGDS, EIF5, NGRN, SERPINA1, TKTL1, BPHL, HIF1A, COG7, TKT, SLC47A1, HTRA1, PIH1D1, PODXL2, ACAA1, SLC12A1, BHMT, ARL2, DYSF, EHHADH

Set: CRCGN015_MCF10A.TP53.M_24H:P18
amsonic acid 11.17 um perturbation at 24 h in MCF10A.TP53.M (Carcinogenome)
